# LJP006 MDAMB231 24H-BI-2536-0.37

Organism: Homo sapiens
Source: Enrichr library LINCS L1000 Chem Pert
Set type: genes differentially expressed after treatment with a drug or compound
Resource: https://clue.io/

Up-regulated or higher (67):
- ADAMTS1 (ADAM metallopeptidase with thrombospondin type 1 motif 1)
- ALDOA (aldolase, fructose-bisphosphate A)
- AMOTL2 (angiomotin like 2)
- APBB2 (amyloid beta precursor protein binding family B member 2)
- ASMTL (acetylserotonin O-methyltransferase like)
- ATF3 (activating transcription factor 3)
- BBLN (bublin coiled coil protein)
- BNIP3 (BCL2 interacting protein 3)
- CALCA (calcitonin related polypeptide alpha)
- CCDC85B (coiled-coil domain containing 85B)
- CCNG2 (cyclin G2)
- CFD (complement factor D)
- CLEC3B (C-type lectin domain family 3 member B)
- CYB5A (cytochrome b5 type A)
- DHCR24 (24-dehydrocholesterol reductase)
- DHRS2 (dehydrogenase/reductase 2)
- DNAJC6 (DnaJ heat shock protein family (Hsp40) member C6)
- FAM50A (family with sequence similarity 50 member A)
- FKBP1B (FKBP prolyl isomerase 1B)
- FOLR1 (folate receptor alpha)
- FTH1 (ferritin heavy chain 1)
- FYN (FYN proto-oncogene, Src family tyrosine kinase)
- GDPD5 (glycerophosphodiester phosphodiesterase domain containing 5)
- GFOD1 (Gfo/Idh/MocA-like oxidoreductase domain containing 1)
- H1-2 (H1.2 linker histone, cluster member)
- HBB (hemoglobin subunit beta)
- HIP1R (huntingtin interacting protein 1 related)
- HMGCS1 (3-hydroxy-3-methylglutaryl-CoA synthase 1)
- HS2ST1 (heparan sulfate 2-O-sulfotransferase 1)
- IFI27 (interferon alpha inducible protein 27)
- IFI6 (interferon alpha inducible protein 6)
- INSIG1 (insulin induced gene 1)
- KIF2C (kinesin family member 2C)
- LAMP2 (lysosome associated membrane protein 2)
- LGMN (legumain)
- LIMCH1 (LIM and calponin homology domains 1)
- LSS (lanosterol synthase)
- MAGEA3 (MAGE family member A3)
- MAGEA6 (MAGE family member A6)
- MAP1A (microtubule associated protein 1A)
- MSMO1 (methylsterol monooxygenase 1)
- MYO6 (myosin VI)
- NEAT1 (nuclear paraspeckle assembly transcript 1)
- NEU1 (neuraminidase 1)
- PFN2 (profilin 2)
- PPBP (pro-platelet basic protein)
- PRKAR2B (protein kinase cAMP-dependent type II regulatory subunit beta)
- RHOQ (ras homolog family member Q)
- RPS4Y1 (ribosomal protein S4 Y-linked 1)
- RPS6KA2 (ribosomal protein S6 kinase A2)
- RTN3 (reticulon 3)
- SAT1 (spermidine/spermine N1-acetyltransferase 1)
- SC5D (sterol-C5-desaturase)
- SLC34A2 (solute carrier family 34 member 2)
- SPTSSA (serine palmitoyltransferase small subunit A)
- SST (somatostatin)
- STXBP1 (syntaxin binding protein 1)
- SULT1A1 (sulfotransferase family 1A member 1)
- TM7SF2 (transmembrane 7 superfamily member 2)
- TOX3 (TOX high mobility group box family member 3)
- TUBA1A (tubulin alpha 1a)
- TUFT1 (tuftelin 1)
- UCHL1 (ubiquitin C-terminal hydrolase L1)
- VTCN1 (V-set domain containing T cell activation inhibitor 1)
- WASHC4 (WASH complex subunit 4)
- WSB1 (WD repeat and SOCS box containing 1)
- ZFP36 (ZFP36 zinc finger CCCH-type)

Down-regulated or lower (66):
- ACSL5 (acyl-CoA synthetase long chain family member 5)
- C1S (complement C1s)
- CBR3 (carbonyl reductase 3)
- CCNA2 (cyclin A2)
- CD200 (CD200 molecule)
- CDC25A (cell division cycle 25A)
- CDC42EP3 (CDC42 effector protein 3)
- CDC45 (cell division cycle 45)
- CEACAM1 (CEA cell adhesion molecule 1)
- CEACAM6 (CEA cell adhesion molecule 6)
- CKLF (chemokine like factor)
- COL4A2 (collagen type IV alpha 2 chain)
- CXCL14 (C-X-C motif chemokine ligand 14)
- DTL (denticleless E3 ubiquitin protein ligase adapter)
- EZH2 (enhancer of zeste 2 polycomb repressive complex 2 subunit)
- FABP5 (fatty acid binding protein 5)
- FEN1 (flap structure-specific endonuclease 1)
- FOXM1 (forkhead box M1)
- GBP2 (guanylate binding protein 2)
- GINS1 (GINS complex subunit 1)
- GINS2 (GINS complex subunit 2)
- HPGD (15-hydroxyprostaglandin dehydrogenase)
- IFI16 (interferon gamma inducible protein 16)
- IFRD2 (interferon related developmental regulator 2)
- IGF1 (insulin like growth factor 1)
- IGFBP4 (insulin like growth factor binding protein 4)
- IGFBP5 (insulin like growth factor binding protein 5)
- IL17RB (interleukin 17 receptor B)
- IRS2 (insulin receptor substrate 2)
- KIF20A (kinesin family member 20A)
- LTF (lactotransferrin)
- MAP7 (microtubule associated protein 7)
- MAPK13 (mitogen-activated protein kinase 13)
- MBNL1 (muscleblind like splicing regulator 1)
- MCM10 (minichromosome maintenance 10 replication initiation factor)
- MCM2 (minichromosome maintenance complex component 2)
- MCM3 (minichromosome maintenance complex component 3)
- MCM5 (minichromosome maintenance complex component 5)
- MCM6 (minichromosome maintenance complex component 6)
- MELK (maternal embryonic leucine zipper kinase)
- MYBL2 (MYB proto-oncogene like 2)
- NIBAN1 (niban apoptosis regulator 1)
- PARP2 (poly(ADP-ribose) polymerase 2)
- PDGFC (platelet derived growth factor C)
- PDHX (pyruvate dehydrogenase complex component X)
- PLEK2 (pleckstrin 2)
- POLE2 (DNA polymerase epsilon 2, accessory subunit)
- PSMB8 (proteasome 20S subunit beta 8)
- PYCR1 (pyrroline-5-carboxylate reductase 1)
- RAD51 (RAD51 recombinase)
- RAD51AP1 (RAD51 associated protein 1)
- RFC4 (replication factor C subunit 4)
- RPL38 (ribosomal protein L38)
- RPS11 (ribosomal protein S11)
- RRM1 (ribonucleotide reductase catalytic subunit M1)
- SERPINE2 (serpin family E member 2)
- SFN (stratifin)
- SLC1A4 (solute carrier family 1 member 4)
- SLC26A2 (solute carrier family 26 member 2)
- SLC29A1 (solute carrier family 29 member 1 (Augustine blood group))
- SPATS2L (spermatogenesis associated serine rich 2 like)
- STEAP1 (STEAP family member 1)
- TGM2 (transglutaminase 2)
- TIPIN (TIMELESS interacting protein)
- TMPO (thymopoietin)
- UNG (uracil DNA glycosylase)
